Set: Resveratrol_SW 900
Species: Homo sapiens
Database: Harmonizome dataset Tahoe Therapeutics Tahoe 100M Perturbation Atlas
Description: Resveratrol perturbation in SW 900 cell line (Tahoe Therapeutics)
Set type: drug perturbation
Association: gene-drug perturbation associations by differential expression of gene following drug perturbation
Measurement: gene expression by RNA-seq

Increased expression (100):
- STC2 (stanniocalcin 2)
- CXCL8 (C-X-C motif chemokine ligand 8)
- HSP90B1 (heat shock protein 90 beta family member 1)
- FTH1 (ferritin heavy chain 1)
- CD109 (CD109 molecule)
- VEGFA (vascular endothelial growth factor A)
- HILPDA (hypoxia inducible lipid droplet associated)
- RBPJ (recombination signal binding protein for immunoglobulin kappa J region)
- SOS1 (SOS Ras/Rac guanine nucleotide exchange factor 1)
- FAM13A (family with sequence similarity 13 member A)
- RNF145 (ring finger protein 145)
- AKAP12 (A-kinase anchoring protein 12)
- GFPT1 (glutamine--fructose-6-phosphate transaminase 1)
- TIPARP (TCDD inducible poly(ADP-ribose) polymerase)
- ERO1A (endoplasmic reticulum oxidoreductase 1 alpha)
- CADM1 (cell adhesion molecule 1)
- FOSB (FosB proto-oncogene, AP-1 transcription factor subunit)
- PPP1R15A (protein phosphatase 1 regulatory subunit 15A)
- HIPK2 (homeodomain interacting protein kinase 2)
- TMEM156 (transmembrane protein 156)
- TBC1D8 (TBC1 domain family member 8)
- P4HB (prolyl 4-hydroxylase subunit beta)
- SLC2A3 (solute carrier family 2 member 3)
- SUCO (SUN domain containing ossification factor)
- SEC23A (SEC23 homolog A, COPII component)
- SMAD3 (SMAD family member 3)
- DHX15 (DEAH-box helicase 15)
- CSGALNACT2 (chondroitin sulfate N-acetylgalactosaminyltransferase 2)
- SOD2 (superoxide dismutase 2)
- PCBP2 (poly(rC) binding protein 2)
- CREBRF (CREB3 regulatory factor)
- RB1CC1 (RB1 inducible coiled-coil 1)
- CDC73 (cell division cycle 73)
- PDIA3 (protein disulfide isomerase family A member 3)
- ESYT2 (extended synaptotagmin 2)
- SIPA1L2 (signal induced proliferation associated 1 like 2)
- DYRK1A (dual specificity tyrosine phosphorylation regulated kinase 1A)
- SF3B1 (splicing factor 3b subunit 1)
- GBE1 (1,4-alpha-glucan branching enzyme 1)
- PDIA4 (protein disulfide isomerase family A member 4)
- AHRR (aryl hydrocarbon receptor repressor)
- NUP58 (nucleoporin 58)
- RIOK3 (RIO kinase 3)
- ZNF292 (zinc finger protein 292)
- GPRC5A (G protein-coupled receptor class C group 5 member A)
- P4HA1 (prolyl 4-hydroxylase subunit alpha 1)
- COPA (coat protein complex I subunit alpha)
- CCNL1 (cyclin L1)
- RYBP (RING1 and YY1 binding protein)
- ADAM17 (ADAM metallopeptidase domain 17)
- RAB8B (RAB8B, member RAS oncogene family)
- FHIP1A (FHF complex subunit HOOK interacting protein 1A)
- FXR1 (FMR1 autosomal homolog 1)
- FOSL1 (FOS like 1, AP-1 transcription factor subunit)
- FOS (Fos proto-oncogene, AP-1 transcription factor subunit)
- PPP1R15B (protein phosphatase 1 regulatory subunit 15B)
- SIRT1 (sirtuin 1)
- HELZ (helicase with zinc finger)
- RICTOR (RPTOR independent companion of MTOR complex 2)
- SNX9 (sorting nexin 9)
- APLP2 (amyloid beta precursor like protein 2)
- ZCCHC7 (zinc finger CCHC-type containing 7)
- TXNIP (thioredoxin interacting protein)
- MTMR3 (myotubularin related protein 3)
- DNAJC3 (DnaJ heat shock protein family (Hsp40) member C3)
- UBA6 (ubiquitin like modifier activating enzyme 6)
- SLC2A1 (solute carrier family 2 member 1)
- PER1 (period circadian regulator 1)
- NR3C1 (nuclear receptor subfamily 3 group C member 1)
- PLIN2 (perilipin 2)
- FOXO3 (forkhead box O3)
- UAP1 (UDP-N-acetylglucosamine pyrophosphorylase 1)
- MMAB (metabolism of cobalamin associated B)
- HYCC1 (hyccin PI4KA lipid kinase complex subunit 1)
- MIDEAS (mitotic deacetylase associated SANT domain protein)
- TPR (translocated promoter region, nuclear basket protein)
- RND3 (Rho family GTPase 3)
- ARIH1 (ariadne RBR E3 ubiquitin protein ligase 1)
- NEK7 (NIMA related kinase 7)
- ZFP36L1 (ZFP36 like 1 zinc finger CCCH-type)
- TFG (trafficking from ER to golgi regulator)
- USP3 (ubiquitin specific peptidase 3)
- TNFRSF10B (TNF receptor superfamily member 10b)
- CRIM1 (cysteine rich transmembrane BMP regulator 1)
- KMT2E (lysine methyltransferase 2E (inactive))
- JARID2 (jumonji and AT-rich interaction domain containing 2)
- KDM2A (lysine demethylase 2A)
- ADAM9 (ADAM metallopeptidase domain 9)
- RAB18 (RAB18, member RAS oncogene family)
- HIVEP2 (HIVEP zinc finger 2)
- XPO1 (exportin 1)
- KLHL24 (kelch like family member 24)
- ATP2B1 (ATPase plasma membrane Ca2+ transporting 1)
- ALKBH5 (alkB homolog 5, RNA demethylase)
- NFATC2 (nuclear factor of activated T cells 2)
- FERMT2 (FERM domain containing kindlin 2)
- TTC3 (tetratricopeptide repeat domain 3)
- DENND5B (DENN domain containing 5B)
- HYOU1 (hypoxia up-regulated 1)
- EZR (ezrin)

Decreased expression (100):
- FN1 (fibronectin 1)
- GAPDH (glyceraldehyde-3-phosphate dehydrogenase)
- TMSB10 (thymosin beta 10)
- NRG1 (neuregulin 1)
- MT2A (metallothionein 2A)
- ASPH (aspartate beta-hydroxylase)
- VCL (vinculin)
- VIM (vimentin)
- GLIS3 (GLIS family zinc finger 3)
- ZC3HAV1 (zinc finger CCCH-type containing, antiviral 1)
- ITGA2 (integrin subunit alpha 2)
- S100A6 (S100 calcium binding protein A6)
- HMGA2 (high mobility group AT-hook 2)
- PTMA (prothymosin alpha)
- OSMR (oncostatin M receptor)
- HLA-B (major histocompatibility complex, class I, B)
- TPT1 (tumor protein, translationally-controlled 1)
- EFNA5 (ephrin A5)
- EXT1 (exostosin glycosyltransferase 1)
- HIF1A (hypoxia inducible factor 1 subunit alpha)
- SYT1 (synaptotagmin 1)
- MBD5 (methyl-CpG binding domain protein 5)
- HSP90AA1 (heat shock protein 90 alpha family class A member 1)
- MAP1B (microtubule associated protein 1B)
- IFI27 (interferon alpha inducible protein 27)
- IER3 (immediate early response 3)
- KCNQ5 (potassium voltage-gated channel subfamily Q member 5)
- STAT1 (signal transducer and activator of transcription 1)
- ZMYND8 (zinc finger MYND-type containing 8)
- IFI6 (interferon alpha inducible protein 6)
- ACTG1 (actin gamma 1)
- RPLP1 (ribosomal protein lateral stalk subunit P1)
- SMYD3 (SET and MYND domain containing 3)
- GNAS (GNAS complex locus)
- RPS19 (ribosomal protein S19)
- CDH11 (cadherin 11)
- IFI16 (interferon gamma inducible protein 16)
- ZBTB20 (zinc finger and BTB domain containing 20)
- MKI67 (marker of proliferation Ki-67)
- ETV1 (ETS variant transcription factor 1)
- TAS2R14 (taste 2 receptor member 14)
- HNRNPH1 (heterogeneous nuclear ribonucleoprotein H1)
- FTL (ferritin light chain)
- RPL37A (ribosomal protein L37a)
- RPL9 (ribosomal protein L9)
- RPS24 (ribosomal protein S24)
- ITGA1 (integrin subunit alpha 1)
- TMSB4X (thymosin beta 4 X-linked)
- DCBLD2 (discoidin, CUB and LCCL domain containing 2)
- S100A10 (S100 calcium binding protein A10)
- RNF213 (ring finger protein 213)
- NUCKS1 (nuclear casein kinase and cyclin dependent kinase substrate 1)
- DST (dystonin)
- TM4SF1 (transmembrane 4 L six family member 1)
- FOXP1 (forkhead box P1)
- RPS27A (ribosomal protein S27a)
- TPI1 (triosephosphate isomerase 1)
- RPS21 (ribosomal protein S21)
- PRELID2 (PRELI domain containing 2)
- RPL35A (ribosomal protein L35a)
- RPL19 (ribosomal protein L19)
- H1-0 (H1.0 linker histone)
- AEBP2 (AE binding protein 2)
- RPS6 (ribosomal protein S6)
- EIF1 (eukaryotic translation initiation factor 1)
- RPLP2 (ribosomal protein lateral stalk subunit P2)
- RPS8 (ribosomal protein S8)
- AHR (aryl hydrocarbon receptor)
- HNRNPA2B1 (heterogeneous nuclear ribonucleoprotein A2/B1)
- TANC2 (tetratricopeptide repeat, ankyrin repeat and coiled-coil containing 2)
- RPL38 (ribosomal protein L38)
- ENO1 (enolase 1)
- RPL26 (ribosomal protein L26)
- PDE4D (phosphodiesterase 4D)
- LRMDA (leucine rich melanocyte differentiation associated)
- CALM2 (calmodulin 2)
- TRIO (trio Rho guanine nucleotide exchange factor)
- KCNMA1 (potassium calcium-activated channel subfamily M alpha 1)
- MAML2 (mastermind like transcriptional coactivator 2)
- RPL23 (ribosomal protein L23)
- SLC38A2 (solute carrier family 38 member 2)
- RPLP0 (ribosomal protein lateral stalk subunit P0)
- SOX4 (SRY-box transcription factor 4)
- TOP1 (DNA topoisomerase I)
- ARL6IP1 (ARL6 interacting reticulophagy regulator 1)
- CD44 (CD44 molecule (IN blood group))
- NRP1 (neuropilin 1)
- PLEKHA5 (pleckstrin homology domain containing A5)
- RPL34 (ribosomal protein L34)
- ATP1B1 (ATPase Na+/K+ transporting subunit beta 1)
- RPS29 (ribosomal protein S29)
- NCOA7 (nuclear receptor coactivator 7)
- CALM1 (calmodulin 1)
- DPYD (dihydropyrimidine dehydrogenase)
- BPTF (bromodomain PHD finger transcription factor)
- SFRP1 (secreted frizzled related protein 1)
- CAPN2 (calpain 2)
- PRRC2C (proline rich coiled-coil 2C)
- NHS (NHS actin remodeling regulator)
- RRBP1 (ribosome binding protein 1)
